Differentially Expressed Genes In Striatum Of 2 Mon HD Q175 Mice Vs Q20 PMID26900923
Homo sapiens, Enrichr library HDSigDB Human 2021

Study: PMID:26900923
Set type: gene signatures collected for Huntington's disease research
Resource: https://www.hdinhd.org/

Genes (80):
ABCB8, ABCF2, ABCF2-H2BK1, ABI3BP, ADORA2A, ANKRD35, AQP1, ARPP21, ASL, ATP6V1C2, B3GAT1, B4GALT7, CACNB3, CDKL2, CGA, CLSPN, CNR1, CNTN6, DBP, DDIT4L, DGAT2L6, ENPP5, FGF3, FNDC9, GIPC2,
GPD1, GPR153, GPX6, GRK4, HTR2C, ID4, IFI27, IFI27L1, IFI27L2, IL17RC, KCNAB1, KCNG1, KCNH4, KCNJ13, KLHL1, KRT9, MAS1, MYO7B, NETO2, NRN1L, ODF4, PENK, PHEX, PIPOX, PLK5,
POGLUT2, POMC, PPP4R4, PRL, PTPRH, PWWP2B, RASL10A, RBP4, RGS14, RGS4, SBSN, SCN4B, SEC14L3, SKAP2, SLC4A11, SLN, SOHLH1, SPATA21, SPMAP2, ST8SIA3, STEAP4, TAF4B, TMEM114, TMEM72, TMPRSS6,
TNNT2, TRAIP, TTR, UPB1, WNT4
